Organism: Homo sapiens
Source: Harmonizome dataset Tahoe Therapeutics Tahoe 100M Perturbation Atlas
Set type: drug perturbation
Association: gene-drug perturbation associations by differential expression of gene following drug perturbation
Measurement: gene expression by RNA-seq

Increased expression (100):
IGFBP3, NAMPT, VEGFA, FAM13A, RPS6, KYNU, RNF145, RPL37A, CSGALNACT1, FTH1, SETD5, FTL, RPL36, PTPRR, RPS12, HERC4, RUNX2, RPS27, RPS3, ZCCHC7, LUC7L3, BCLAF1, ARRDC3, PIK3C2A, RPL31,
SNX13, RPL7A, LRRC49, RPS29, BNIP3, GPC6, SEC23A, TAF15, TGFB2, FBXO32, MRPS6, TGFBI, BABAM2, RPL28, IARS1, JMY, TMEM165, GPCPD1, PPP1R15B, PTPN2, AKAP9, RARS1, IFITM1, ESCO1, ZNF292,
EEF1A1, SPATS2L, SLC39A8, ALPK1, RPS8, HERC3, IFITM3, SLC44A1, SUCO, HMGCS1, RPS2, PHLDB2, PTEN, RPS10, SKAP2, N4BP2L2, UGT1A6, TMX4, NR4A1, ELF3, TUBE1, PBX1, PNN, TOB2, CENPF,
CLIP4, GBP2, DMTF1, PCM1, CCNL1, PRKRIP1, ZNF395, PID1, CFB, RPS13, PRELID2, CEBPD, IL1RAP, RAB27A, MORF4L2, SKIC3, NNMT, DTX3, YY1AP1, COL5A2, DIO2, CXCL2, DIPK1A, ELP2, EYA4

Decreased expression (100):
CD44, VIM, LOX, FN1, HMGA2, CAMK1D, CXCL8, AKAP12, MAP4K4, PITPNC1, ITGA2, TMSB10, STC1, SDK1, CDH13, PCBP2, TFPI2, ARHGAP5, AGAP1, SIPA1L1, APBB2, GRB10, AHNAK, PSD3, EFNA5,
ANTXR2, AKAP13, HSPA5, HSP90B1, FAM20C, TM4SF1, UBC, EXT1, MSRB3, ABTB2, PTPN12, ENO1, MT2A, MTSS1, CD55, RAP1B, GLCCI1, MACF1, ITPR1, MAGI2, GFPT2, PALM2AKAP2, SERPINE1, HIPK2, PHLDA1,
ASPH, TMSB4X, SEMA3A, NRP1, TIMP1, LRRFIP1, USP34, IQGAP1, EEF2, RABGEF1, LMAN1, S100A6, SRGAP1, SMAD3, MYO10, DCBLD2, CDCP1, MAP1B, RAB1A, NAP1L1, GPRC5A, NEDD4L, ITGB1, NPAS2, ZSWIM6,
ABL2, EMP1, FNDC3B, FAM107B, ATXN1, PLOD2, RAB27B, IMMP2L, DOCK5, FLNB, AADAC, TGM2, ECE1, TBC1D8, LHFPL2, NAV2, SEPTIN9, GAPDH, PRG2, CALR, EIF1, NRG1, SP100, IL6ST, HPCAL1

Gene set: olaparib_NCI-H1792
olaparib perturbation in NCI-H1792 cell line (Tahoe Therapeutics)
